Organism: Homo sapiens
Source: Harmonizome dataset Carcinogenome Chemical Perturbation Carcinogenicity Signatures
Set type: small molecule perturbation
Association: gene-small molecule perturbation associations by differential expression of gene following small molecule perturbation
Measurement: gene expression by L1000 assay

Increased expression (13):
- WFS1 (wolframin ER transmembrane glycoprotein)
- DYRK3 (dual specificity tyrosine phosphorylation regulated kinase 3)
- CNRIP1 (cannabinoid receptor interacting protein 1)
- WIF1 (Wnt inhibitory factor 1)
- PPP1R13B (protein phosphatase 1 regulatory subunit 13B)
- SRC (SRC proto-oncogene, non-receptor tyrosine kinase)
- ST6GALNAC2 (ST6 N-acetylgalactosaminide alpha-2,6-sialyltransferase 2)
- SERPINE1 (serpin family E member 1)
- TIMM17B (translocase of inner mitochondrial membrane 17B)
- GNA15 (G protein subunit alpha 15)
- KIF5C (kinesin family member 5C)
- HBA1 (hemoglobin subunit alpha 1)
- SEC61A1 (SEC61 translocon subunit alpha 1)

Decreased expression (18):
HMGCR PFN1 RNF167 KIF14 ALDOC GDF15 LSM5 CCDC86 PRR15L TSPAN4 PIK3C2B CIAPIN1 WASHC4 TNFSF12 ADRB2 SMC1A SMPDL3A RPA3

Set: CRCGN015_MCF10A.WT.HP_24H:F02
diethylstilbestrol 33.49 um perturbation at 24 h in MCF10A.WT.HP (Carcinogenome)
